Set: CPC006 HA1E 6H-BRD-A62809825-10.0
Species: Homo sapiens
Database: Enrichr library LINCS L1000 Chem Pert
Set type: genes differentially expressed after treatment with a drug or compound
Resource: https://clue.io/

Up-regulated or higher (197):
ABAT, ABCA4, ABHD4, ABR, ACLY, ACP1, ACP2, ACTN2, ADAM10, ADCY2, ADH5, AKR1B1, AKR1C2, ALDH7A1, ALG8, ANP32A, AP2S1, AP3B1, AP3S2, ARHGEF3, ARID5A, ARIH1, ASMTL, ASPHD1, ASRGL1,
ATP11A, ATP11B, ATP2C1, ATP6V0C, ATXN10, BAP1, BBLN, BEX4, C2CD5, C5, CA4, CABP5, CACNA1D, CACNG4, CASP1, CASP8, CBLL1, CCDC144A, CCDC30, CCL25, CD40, CDH3, CDHR1, CEP76, CEP83,
CERS4, CHST5, CLCNKB, CNTN1, COL8A2, COQ8A, COQ8B, CORIN, CPA4, CPD, CPED1, CRTAP, CTBP2, CTF1, CTNND2, CYP2J2, CYP2W1, CYP51A1, CZIB, DCAF10, DDX6, DHPS, DMWD, DNMT3L, DRD2,
DYNC2LI1, ELAVL1, EMX1, ENSA, ENTPD1, EPN2, EPOR, ERC2, ERLIN1, ETV5, EZH2, FAM149B1, FBN1, FBXL12, FBXO9, FER, FERRY3, FGA, FLJ42627, FOXE1, FOXF1, FOXRED2, FRS3, FSCN1, GADD45A,
GDI2, GID8, GPD2, GREM2, GRID2, GYG2, GYS1, GZMA, H1-10, HBEGF, HCRTR2, HDAC1, HDAC6, HERC6, HGH1, HLA-B, HLF, HNRNPR, HSD17B11, IAPP, INPP4A, ITGA4, IVNS1ABP, JUN, KIF5C,
LOX, LSM14A, MAIP1, MARS1, MNAT1, MPIG6B, MTMR1, MVB12B, NALF1, NCAPD2, NFIB, NPRL3, NQO2, NUP210, OR2B2, PAX4, PAX8, PCDH7, PHKB, PLCE1, PLS1, PLSCR2, PLSCR4, PLXDC1, PLXNA1,
PLXNB1, PODXL, POLD4, POLE2, POLR3F, PRDM16, PRKAG2, PSORS1C2, PTMA, RBKS, RBM15B, RFC2, RFPL2, RFX1, RIGI, RIMS2, RPA2, SLC14A2, SLC17A2, SLC22A1, SLC25A13, SLC29A1, SMNDC1, SNAPC3, SNCA,
SOS2, SPPL2B, SQLE, SRC, SRGN, SSBP2, SYK, TACC2, TAF1C, TCERG1, THAP11, TMEM39B, TPM1, TRAPPC3, TRIM13, UBE2C, UBQLN2, UNC93B1, VEGFA, VWA7, ZKSCAN5, ZNF646

Down-regulated or lower (93):
- COX5A (cytochrome c oxidase subunit 5A)
- LYRM1 (LYR motif containing 1)
- PKLR (pyruvate kinase L/R)
- BCLAF1 (BCL2 associated transcription factor 1)
- ASGR1 (asialoglycoprotein receptor 1)
- DRD1 (dopamine receptor D1)
- COPB2 (coat protein complex I subunit beta 2)
- PSMD9 (proteasome 26S subunit, non-ATPase 9)
- AMELY (amelogenin Y-linked)
- BOP1 (BOP1 ribosomal biogenesis factor)
- HTRA2 (HtrA serine peptidase 2)
- PPWD1 (peptidylprolyl isomerase domain and WD repeat containing 1)
- CDC40 (cell division cycle 40)
- ZNHIT2 (zinc finger HIT-type containing 2)
- DNASE1L1 (deoxyribonuclease 1 like 1)
- GNAS (GNAS complex locus)
- CEP57 (centrosomal protein 57)
- BABAM2 (BRISC and BRCA1 A complex member 2)
- CRYBB1 (crystallin beta B1)
- DCAF6 (DDB1 and CUL4 associated factor 6)
- GBX2 (gastrulation brain homeobox 2)
- MYO1F (myosin IF)
- GAPDH (glyceraldehyde-3-phosphate dehydrogenase)
- AP1M2 (adaptor related protein complex 1 subunit mu 2)
- ST6GALNAC2 (ST6 N-acetylgalactosaminide alpha-2,6-sialyltransferase 2)
- EGFR (epidermal growth factor receptor)
- EXT2 (exostosin glycosyltransferase 2)
- MELK (maternal embryonic leucine zipper kinase)
- APRT (adenine phosphoribosyltransferase)
- RBMX (RNA binding motif protein X-linked)
- HOXA11 (homeobox A11)
- ALPL (alkaline phosphatase, biomineralization associated)
- CEP135 (centrosomal protein 135)
- AHNAK (AHNAK nucleoprotein)
- EPS8L1 (EPS8 signaling adaptor L1)
- PCM1 (pericentriolar material 1)
- FOXG1 (forkhead box G1)
- HLA-DMA (major histocompatibility complex, class II, DM alpha)
- ESRRA (estrogen related receptor alpha)
- HFE (homeostatic iron regulator)
- ABCE1 (ATP binding cassette subfamily E member 1)
- LINC01565 (long independently transcribed non-coding RNA 1565)
- MAPKAPK2 (MAPK activated protein kinase 2)
- DDX27 (DEAD-box helicase 27)
- CAPZA2 (capping actin protein of muscle Z-line subunit alpha 2)
- GAS2 (growth arrest specific 2)
- STK10 (serine/threonine kinase 10)
- TUBB6 (tubulin beta 6 class V)
- HLTF (helicase like transcription factor)
- TP53BP1 (tumor protein p53 binding protein 1)
- PDLIM2 (PDZ and LIM domain 2)
- CDC27 (cell division cycle 27)
- ADCK2 (aarF domain containing kinase 2)
- DDX3X (DEAD-box helicase 3 X-linked)
- HMGN5 (high mobility group nucleosome binding domain 5)
- BGN (biglycan)
- CDC5L (cell division cycle 5 like)
- GPR161 (G protein-coupled receptor 161)
- BBS4 (Bardet-Biedl syndrome 4)
- CRYZ (crystallin zeta)
- ETV5 (ETS variant transcription factor 5)
- HEBP1 (heme binding protein 1)
- ULK2 (unc-51 like autophagy activating kinase 2)
- CNPPD1 (cyclin Pas1/PHO80 domain containing 1)
- GATA2 (GATA binding protein 2)
- NUP93 (nucleoporin 93)
- BAZ1B (bromodomain adjacent to zinc finger domain 1B)
- CMA1 (chymase 1)
- PPP1R17 (protein phosphatase 1 regulatory subunit 17)
- FOXM1 (forkhead box M1)
- CDK10 (cyclin dependent kinase 10)
- CENPC (centromere protein C)
- AICDA (activation induced cytidine deaminase)
- EML3 (EMAP like 3)
- PAPPA2 (pappalysin 2)
- COL11A2 (collagen type XI alpha 2 chain)
- CD86 (CD86 molecule)
- ZNF586 (zinc finger protein 586)
- NOSIP (nitric oxide synthase interacting protein)
- NUP133 (nucleoporin 133)
- DUSP22 (dual specificity phosphatase 22)
- CD8B (CD8 subunit beta)
- TNK2 (tyrosine kinase non receptor 2)
- HLF (HLF transcription factor, PAR bZIP family member)
- FH (fumarate hydratase)
- GPR88 (G protein-coupled receptor 88)
- HSPH1 (heat shock protein family H (Hsp110) member 1)
- DNAJC1 (DnaJ heat shock protein family (Hsp40) member C1)
- GRM1 (glutamate metabotropic receptor 1)
- TSPOAP1 (TSPO associated protein 1)
- EMC8 (ER membrane protein complex subunit 8)
- CTAGE11P (CTAGE family member 11, pseudogene)
- CD8A (CD8 subunit alpha)
